# lynestrenol-5355

Organism: Homo sapiens
Source: Harmonizome dataset CMAP Signatures of Differentially Expressed Genes for Small Molecules
Set type: small molecule perturbation
Association: gene-small molecule associations by differential expression of gene following small molecule perturbation
Measurement: gene expression by microarray

Increased expression (98):
- ACTN2 (actinin alpha 2)
- AKR1C2 (aldo-keto reductase family 1 member C2)
- ANKZF1 (ankyrin repeat and zinc finger peptidyl tRNA hydrolase 1)
- APBB2 (amyloid beta precursor protein binding family B member 2)
- ARFGEF1 (ARF guanine nucleotide exchange factor 1)
- ARTN (artemin)
- ATF3 (activating transcription factor 3)
- BCL2L11 (BCL2 like 11)
- BST2 (bone marrow stromal cell antigen 2)
- C10orf95 (chromosome 10 open reading frame 95)
- CACTIN (cactin, spliceosome C complex subunit)
- CD22 (CD22 molecule)
- CD52 (CD52 molecule)
- CDADC1 (cytidine and dCMP deaminase domain containing 1)
- CHAC1 (ChaC glutathione specific gamma-glutamylcyclotransferase 1)
- CNNM2 (cyclin and CBS domain divalent metal cation transport mediator 2)
- CRAT (carnitine O-acetyltransferase)
- CYP1A1 (cytochrome P450 family 1 subfamily A member 1)
- DAAM2 (dishevelled associated activator of morphogenesis 2)
- DHX34 (DExH-box helicase 34)
- E2F4 (E2F transcription factor 4)
- EGR1 (early growth response 1)
- GATA4 (GATA binding protein 4)
- GLYR1 (glyoxylate reductase 1 homolog)
- GNG4 (G protein subunit gamma 4)
- GOLGA2 (golgin A2)
- H2BC17 (H2B clustered histone 17)
- H4C4 (H4 clustered histone 4)
- HMOX1 (heme oxygenase 1)
- HNF1B (HNF1 homeobox B)
- HSPA1L (heat shock protein family A (Hsp70) member 1 like)
- IFI27 (interferon alpha inducible protein 27)
- IFI6 (interferon alpha inducible protein 6)
- IFIT1 (interferon induced protein with tetratricopeptide repeats 1)
- IFITM1 (interferon induced transmembrane protein 1)
- INHBE (inhibin subunit beta E)
- INPP4A (inositol polyphosphate-4-phosphatase type I A)
- IPO5 (importin 5)
- IRF1 (interferon regulatory factor 1)
- JAK2 (Janus kinase 2)
- JUN (Jun proto-oncogene, AP-1 transcription factor subunit)
- KCNIP1 (potassium voltage-gated channel interacting protein 1)
- LAMA3 (laminin subunit alpha 3)
- LAT2 (linker for activation of T cells family member 2)
- LIME1 (Lck interacting transmembrane adaptor 1)
- LOC647070
- LONP2 (lon peptidase 2, peroxisomal)
- LRRC41 (leucine rich repeat containing 41)
- LRRC61 (leucine rich repeat containing 61)
- MAFF (MAF bZIP transcription factor F)
- MAP1B (microtubule associated protein 1B)
- MAP2K7 (mitogen-activated protein kinase kinase 7)
- MAPK11 (mitogen-activated protein kinase 11)
- MIA2 (MIA SH3 domain ER export factor 2)
- MICAL2 (microtubule associated monooxygenase, calponin and LIM domain containing 2)
- MYOF (myoferlin)
- NKX3-2 (NK3 homeobox 2)
- NPTX1 (neuronal pentraxin 1)
- NR1H2 (nuclear receptor subfamily 1 group H member 2)
- NXPH4 (neurexophilin 4)
- OAS1 (2'-5'-oligoadenylate synthetase 1)
- OAS2 (2'-5'-oligoadenylate synthetase 2)
- OASL (2'-5'-oligoadenylate synthetase like)
- OR12D2 (olfactory receptor family 12 subfamily D member 2)
- PHLDA1 (pleckstrin homology like domain family A member 1)
- PLCG1 (phospholipase C gamma 1)
- POPDC3 (popeye domain cAMP effector 3)
- PRKDC (protein kinase, DNA-activated, catalytic subunit)
- RBBP9 (RB binding protein 9, serine hydrolase)
- RECQL5 (RecQ like helicase 5)
- RGS10 (regulator of G protein signaling 10)
- RPL35A (ribosomal protein L35a)
- S100A9 (S100 calcium binding protein A9)
- SEMA3F (semaphorin 3F)
- SERPINA1 (serpin family A member 1)
- SFXN3 (sideroflexin 3)
- SH3BP2 (SH3 domain binding protein 2)
- SIK1 (salt inducible kinase 1)
- SLC35D1 (solute carrier family 35 member D1)
- SLC7A11 (solute carrier family 7 member 11)
- SOCS1 (suppressor of cytokine signaling 1)
- SOX12 (SRY-box transcription factor 12)
- SOX9 (SRY-box transcription factor 9)
- SPX (spexin hormone)
- STK17A (serine/threonine kinase 17a)
- SYBU (syntabulin)
- TAF1 (TATA-box binding protein associated factor 1)
- TCF3 (transcription factor 3)
- TFF2 (trefoil factor 2)
- TNFAIP3 (TNF alpha induced protein 3)
- TRIM2 (tripartite motif containing 2)
- TSKU (tsukushi, small leucine rich proteoglycan)
- TSNAXIP1 (translin associated factor X interacting protein 1)
- TTLL5 (tubulin tyrosine ligase like 5)
- XRCC4 (X-ray repair cross complementing 4)
- ZC3H3 (zinc finger CCCH-type containing 3)
- ZNF224 (zinc finger protein 224)
- ZNF34 (zinc finger protein 34)

Decreased expression (99):
METTL8 MUM1 PTDSS2 HS1BP3 RINT1 KAT2B DRC4 ZMYM1 HMGB3 ABCC4 IFT56 OXTR SLC25A21 RUFY2 PCTP LYPD1 EDC3 CLDN15 TRIM45 SNX6 ZNF273 ZNF480 ERCC3 NCAPH CBX4
YIPF3 SF3B2 PCBP4 PTK6 TRPM4 PMP22 TK1 ANKS1A ZMAT5 BBS7 GSTM2 DVL1 PCMTD2 MTHFSD MEIS2 COL4A5 COCH DDX31 NPFFR1 ID1 CRYL1 TRMU ACTN4 GAA RHOC
SEC22A DHRS11 MICALL2 MECR APOBEC3B NAA16 AMIGO2 TPCN1 SGTA RPS6KA4 GHR NPL LMNB1 PLA2G12A NCAPD3 YTHDF3 PLD3 NPY5R AKT1 MPI ASPHD1 ABHD18 SH3BGR PPIP5K1 ANKRD36
MVD PTGES2 INPP5E WWC2 STK16 WDR82 USP6NL RSF1 RP2 BRINP3 TMEM38B KIAA0894 MCRS1 ORAI3 CORO1A TESK2 AHDC1 TTF2 MXD3 AKAP12 BAHD1 NIPSNAP2 ARHGEF16 KAT2A
